# C6orf226

Organism: Homo sapiens
Source: CM4AI KOLF21J CRISPRi Gene Perturbation Atlas, Harmonizome

Up-regulated genes (209):
AP2S1, TBC1D28, MPHOSPH8, GNLY, TCHH, TPSD1, SLC10A5, KCNU1, LY86, MS4A15, TPPP, TTC9C, S100A5, AKNAD1, GPR4, LCN15, ABCC11, OPRK1, KCNF1, POLR2A, TMIE, TMPRSS11F, TTLL3, PDZD9, ZNF598,
ADCY4, ZNF568, TUBA3E, PARP3, CHRNA10, ASB9, VCX3A, IL6, PFKL, DRC12, UBAP2, OR5H6, FARP1, LOC124906892, SCAPER, IGFL3, INHBB, GOLGA3, VNN1, OR2AP1, RFC5, PRR18, IL5RA, PGA3, CPHXL2,
MCCD1, VTN, PDE6A, CHRFAM7A, OR6F1, TTLL11, MYADML2, SFTA2, SLC36A3, LDLRAD2, UBTD2, MYL4, FAM9C, SLC22A10, CTIF, TMEM191B, ZNF260, MAGEB1, SPP2, OR52A5, KLHL41, SDSL, BCAP31, HECA, CX3CL1,
PHF24, TTL, TTLL13, BTBD19, PNLIPRP3, BLID, TMEM184A, PAGE2B, TMPRSS12, STK11IP, FAM135B, ESPNL, IL31RA, LRRK2, ARGFX, GRHL1, P2RX3, PROSER2, MYO7B, CD160, LTB4R2, DYNC1LI2, DCT, KLF2, SLCO1B3,
SPDYE11, OSR1, THPO, ASTL, PHLPP2, POLDIP3, TMEM132C, TBC1D3I, POU4F2, CPB1, HNF1A, C11orf97, GDF10, SMPD1, OR51I2, SPDL1, FAM151B, DLL4, CAGE1, ZNF556, PNLDC1, MSX2, IZUMO1, OR2AJ1, OR2A2,
PRPH, TFAP2D, MS4A7, GAL3ST2, PRSS57, TMPRSS7, KRT27, PGLYRP2, CXCL2, ARRDC3, DRD5, ERO1A, ASCL1, FCGBP, MGP, LOC107986837, CD33, MYO1A, KLRG2, CPHXL, CA6, TSPYL6, MYEOV, MAS1, LOC124901872,
ANXA8, UBE2D1, GATA3, TMEM156, MCM6, TMEM176A, CPNE4, KISS1, ZNF500, SLC6A2, SPAG16, LCN10, CAPN9, HK3, DPH7, ANKK1, DNASE1L2, HIC1, COX7C, RD3, FMOD, MAP1LC3C, MZB1, TMEM119, SPATA31E1,
LIPN, AZGP1, PIWIL1, RASD2, OR1L8, TBX22, C9orf57, CFP, CD8A, CEP112, CEP89, LOC124909439, H4C14, OR2T8, GPR85, UBLCP1, TIPE2, MAGEA10, ABCC9, LIN28B, THEMIS, GADL1, MINDY4B, PATE4, SPEN,
ERCC6L2, C22orf31, ZCCHC7, OLIG3, DNASE1L3, KHDC1L, TRH, ACP4, GPR150
